vitexin-4413
Homo sapiens, Harmonizome dataset CMAP Signatures of Differentially Expressed Genes for Small Molecules

Set type: small molecule perturbation
Association: gene-small molecule associations by differential expression of gene following small molecule perturbation
Measurement: gene expression by microarray

Increased expression (98):
ADAM22, ADAMTS7, ALPG, ANK1, APOBEC3C, APOL6, ASIC1, ATG10, C3orf18, C5AR1, CACNA1D, CACNA2D1, CAMK4, CD8A, CDKAL1, CHRNB3, CNTNAP2, COL14A1, CYP1A1, CYP4F12, DDR1-DT, DRP2, DTNB, ENTREP2, EPB41L1,
EPX, ERO1B, FBXO41, FGF2, FLJ22184, FLNC, GAB1, GABBR1, GAS2L1, GCNT2, GNPTAB, GPR162, GSTA3, HDAC5, HLA-DRA, HLA-F, HPCAL4, HTN1, HYMAI, IL1RAP, INKA2, ITM2C, KIAA0040, KIR2DS1, LAMA2,
LARP4B, LIM2, LLGL1, LPAR3, LRRC17, MAGEA8, MBD2, MGAT5, MICAL2, MMP17, MOB3B, MXRA5, MYL10, NAALAD2, NEIL1, NFKB2, OSBPL7, PCDH11X, PDK4, PHF7, PLAAT2, PSMD9, PTCRA, RARA, RASA3,
RASGRP2, RASL10A, REC8, RHBG, RIN3, RNF5, SETBP1, SEZ6L, SLC12A3, SLN, SMAD6, SRSF7, ST3GAL4, TBR1, TFAP2A, TSBP1, TTC39A, USP2, XRCC4, ZBTB17, ZNF358, ZNF639, ZXDB

Decreased expression (98):
- HYAL3 (hyaluronidase 3)
- FGD1 (FYVE, RhoGEF and PH domain containing 1)
- KRT15 (keratin 15)
- KCNN1 (potassium calcium-activated channel subfamily N member 1)
- THNSL1 (threonine synthase like 1)
- PLEKHA6 (pleckstrin homology domain containing A6)
- PORCN (porcupine O-acyltransferase)
- DGKQ (diacylglycerol kinase theta)
- SPINK5 (serine peptidase inhibitor Kazal type 5)
- SPRR2B (small proline rich protein 2B)
- NECTIN3 (nectin cell adhesion molecule 3)
- FGL1 (fibrinogen like 1)
- ETV6 (ETS variant transcription factor 6)
- SLC25A21 (solute carrier family 25 member 21)
- NRGN (neurogranin)
- MX2 (MX dynamin like GTPase 2)
- RIBC2 (RIB43A domain with coiled-coils 2)
- PLCD1 (phospholipase C delta 1)
- PCDHGB5 (protocadherin gamma subfamily B, 5)
- CLCN5 (Cl-/H+ antiporter 5)
- GOLGA8B (golgin A8 family member B)
- NLRX1 (NLR family member X1)
- DYRK3 (dual specificity tyrosine phosphorylation regulated kinase 3)
- DENND4A (DENN domain containing 4A)
- NPY1R (neuropeptide Y receptor Y1)
- STRA6 (signaling receptor and transporter of retinol STRA6)
- DGAT1 (diacylglycerol O-acyltransferase 1)
- EPHX2 (epoxide hydrolase 2)
- DRC9 (dynein regulatory complex subunit 9)
- GAMT (guanidinoacetate N-methyltransferase)
- TNFRSF11A (TNF receptor superfamily member 11a)
- KCNK12 (potassium two pore domain channel subfamily K member 12)
- RNF39 (ring finger protein 39)
- ARID3B (AT-rich interaction domain 3B)
- IL1RAPL2 (interleukin 1 receptor accessory protein like 2)
- SLC12A8 (solute carrier family 12 member 8)
- CD82 (CD82 molecule)
- ZNF532 (zinc finger protein 532)
- QPCT (glutaminyl-peptide cyclotransferase)
- CD3D (CD3 delta subunit of T-cell receptor complex)
- MRPL41 (mitochondrial ribosomal protein L41)
- YIF1B (Yip1 interacting factor homolog B, membrane trafficking protein)
- LRCH1 (leucine rich repeats and calponin homology domain containing 1)
- KCNS1 (potassium voltage-gated channel modifier subfamily S member 1)
- ZNF204P (zinc finger protein 204, pseudogene)
- ZFP30 (ZFP30 zinc finger protein)
- IFI27 (interferon alpha inducible protein 27)
- DTX2 (deltex E3 ubiquitin ligase 2)
- DPY19L1P1 (DPY19L1 pseudogene 1)
- JHY (junctional cadherin complex regulator)
- TAF15 (TATA-box binding protein associated factor 15)
- HERC5 (HECT and RLD domain containing E3 ubiquitin protein ligase 5)
- CLDN1 (claudin 1)
- CNR2 (cannabinoid receptor 2)
- ERCC2 (ERCC excision repair 2, TFIIH core complex helicase subunit)
- MMP2 (matrix metallopeptidase 2)
- FILIP1L (filamin A interacting protein 1 like)
- KRT6B (keratin 6B)
- MTERF4 (mitochondrial transcription termination factor 4)
- CACNA1H (calcium voltage-gated channel subunit alpha1 H)
- CRYGC (crystallin gamma C)
- ITGA3 (integrin subunit alpha 3)
- ASAP1-IT1 (ASAP1 intronic transcript 1)
- IFIT1 (interferon induced protein with tetratricopeptide repeats 1)
- ACADS (acyl-CoA dehydrogenase short chain)
- RNF122 (ring finger protein 122)
- USP19 (ubiquitin specific peptidase 19)
- H2AC14 (H2A clustered histone 14)
- KCNMB4 (potassium calcium-activated channel subfamily M regulatory beta subunit 4)
- ZW10 (zw10 kinetochore protein)
- BPHL (biphenyl hydrolase like)
- NAA80 (N-alpha-acetyltransferase 80, NatH catalytic subunit)
- OSMR (oncostatin M receptor)
- TMEM183A (transmembrane protein 183A)
- ZNF747 (zinc finger protein 747)
- TANC2 (tetratricopeptide repeat, ankyrin repeat and coiled-coil containing 2)
- SLC25A23 (solute carrier family 25 member 23)
- ZNF654 (zinc finger protein 654)
- CNTN1 (contactin 1)
- NPIPB3 (nuclear pore complex interacting protein family member B3)
- CTSF (cathepsin F)
- NKAIN1 (sodium/potassium transporting ATPase interacting 1)
- ATP10D (ATPase phospholipid transporting 10D (putative))
- LNPEP (leucyl and cystinyl aminopeptidase)
- H2AC13 (H2A clustered histone 13)
- MTMR6 (myotubularin related protein 6)
- ABCC2 (ATP binding cassette subfamily C member 2)
- RFXAP (regulatory factor X associated protein)
- FBXW4P1 (F-box and WD repeat domain containing 4 pseudogene 1)
- UPP1 (uridine phosphorylase 1)
- GABRB2 (gamma-aminobutyric acid type A receptor subunit beta2)
- TMUB2 (transmembrane and ubiquitin like domain containing 2)
- SNTA1 (syntrophin alpha 1)
- SKA1 (spindle and kinetochore associated complex subunit 1)
- CLBA1 (clathrin binding box of aftiphilin containing 1)
- IFI6 (interferon alpha inducible protein 6)
- CDC42EP1 (CDC42 effector protein 1)
- PDE6C (phosphodiesterase 6C)
